Organism: Homo sapiens
Source: CM4AI KOLF21J CRISPRi Gene Perturbation Atlas, Harmonizome

Up-regulated genes (313):
A4GALT, ABCA4, ABCA5, ACSS1, ADAM32, ADH6, AKR1D1, ANKRD13A, ANKRD36B, ANKRD53, ANKRD7, ANPEP, ANXA10, ANXA5, APOH, ARHGAP40, ARL11, ARL9, ARSF, ATP6V1G2, BAG1, BCL2L10, BDKRB2, BEGAIN, BHLHA15,
BHLHE22, BHLHE41, BMP2, BNC1, BTBD16, C1QTNF2, CARD8, CARNS1, CCDC181, CCDC32, CCDC68, CDC20B, CDC37L1, CDK20, CEL, CFAP47, CFAP53, CHAF1A, CHCT1, CHRNB4, CHRND, CISH, CLDN12, CLDN16, CLIC5,
CNIH4, COX6B2, CPSF3, CPT1A, CRTC2, CRX, CRYGS, CUEDC1, CXCL16, CXXC4, CYP27A1, CYP4X1, DAPL1, DCAF15, DCLK2, DDIT4L, DDOST, DGAT2L6, DHDH, DNAAF3, DNAI2, DOHH, DPP7, DSCAML1, DUSP18,
DUXB, EDAR, EID1, EIF1, EIF3CL, EIF4EBP1, ENPP6, EOMES, ESR1, EYA4, FAM133A, FAM161B, FAM167A, FAM216B, FCRLB, FGF1, FGF23, FMNL3, FNDC1, FOXJ1, FOXRED1, FPR3, FRMPD1, FRS3, FSAF1,
FSD1, FUT1, FXYD2, GABRA2, GABRB2, GARIN2, GAS2, GATA1, GCNT7, GLYCTK, GMNC, GMPPB, GNRHR, GPATCH4, GPR33, GRM6, H4C1, HAPLN1, HCRTR1, HELQ, HINFP, HSPA12B, HTT, ICA1, IFI27,
IGSF1, IGSF6, INSL3, IRAK2, IRX1, ITGA10, JAK3, KANK3, KCNA7, KCNJ4, KCNK10, KCNK2, LGALS4, LIG3, LMNB2, LMO2, LOC107986837, LOX, LOXL4, LRRIQ1, LTBR, LY6L, LY75, MAGEH1, MAMDC2,
MAP3K11, MAP4K2, MARCHF9, MBNL3, MEIOB, MEP1B, MLPH, MOG, MRO, MUSK, MYL11, MYOCD, NDP, NDUFS6, NEFH, NLN, NLRP10, NME8, NOC2L, NRG4, NRTN, NTSR1, NUDT8, NUTM1, NUTM2E,
NUTM2G, OLFM3, OR6A2, OTUD6A, P2RY12, PABPC4L, PACRG, PADI1, PAG1, PAPPA, PAQR6, PAX5, PCDHA2, PCDHGB2, PCDHGB7, PCSK4, PDGFRL, PDLIM4, PECR, PEX11B, PGD, PKD1L3, PKP4, PLAC1, PLAC9,
PLEK2, PNMA6A, POLE3, PON3, POPDC1, PP2D1, PPIA, PPP1R27, PPP2R5B, PRG4, PRIM2, PRR7, PRSS50, PSMA8, PSMB2, PTBP1, RADX, RAG1, RAI2, RARRES2, RASD1, REEP1, RELT, REPS2, RGPD3,
RIMKLB, RND2, RNF128, RORC, RPS19, RRM2, RSF1, RUFY4, RUMY2, S100A2, S100B, SERF1A, SERTM2, SFRP5, SGPP2, SHISA3, SHISA7, SHPK, SIGLEC15, SLC12A1, SLC16A8, SLC22A2, SLC22A4, SLC22A9, SLC24A4,
SLC25A41, SLC46A3, SLC5A9, SLCO2B1, SLITRK6, SMIM17, SMIM41, SNPH, SOD1, SOWAHD, SPATA2L, SPATA31E1, SPATA46, SPHKAP, SPINK2, SPINT4, SPSB4, SPTLC3, SRL, SSTR1, STAP2, SUMO4, SURF1, TAS2R20, TBX6,
TCL1B, TCP11L2, TESK1, TEX53, TFB2M, TGFA, TIMM22, TIMM23, TIMP4, TMC5, TMEM121B, TMEM31, TNN, TP53INP2, TRAF1, TRAF4, TRAPPC11, TRIR, TTLL2, TUBB6, UBXN2A, UNC5CL, VAMP1, VN1R1, VSTM1,
WFDC8, XPNPEP1, YOD1, ZC2HC1B, ZFP64, ZHX1, ZNF222, ZNF497, ZNF557, ZNF565, ZNF624, ZNF658, ZNF99

Silenced gene: RABGGTB
